Organism: Homo sapiens
Source: Harmonizome dataset CM4AI KOLF21J CRISPRi Gene Perturbation Atlas
Set type: gene perturbation
Association: gene-gene perturbation associations by differential expression of gene A following perturbation of gene B
Measurement: gene expression by RNA-seq

Increased expression (219):
TBX20, BTN1A1, OR52A5, ZNF662, EPPIN, PCDHB6, PKP1, SERPINE1, GJB4, GJB5, GNLY, AKR7L, ARHGDIB, NCBP2L, ELF4, CD6, RASL10A, TNFRSF13B, DNAJC5G, UCN, CHRND, AADACL4, UCP3, PAX3, KHDC3L,
CLEC5A, ACVRL1, F2, PRSS36, LONRF3, PNOC, NPIPA3, LRRC63, C3orf22, ABCG5, BMP8B, OLIG2, FOLR3, SLC30A2, GRIA2, DOK7, GIMAP2, ANKRD34A, GADL1, OXT, FAM153A, LOC124906892, SLC7A13, ERVW-1, BGN,
OR10H3, GPX6, SIM1, RHCE, RSPH4A, CYP2C8, H1-6, DEPP1, OR9H1, CIMAP2, RPS21-DT, DEFB109B, C8orf90, INSYN1, SMIM45, PLPP4, CCN5, ASB4, IMPG1, IL1R1, CCR6, VSX2, TRIM67, C4orf17, VIT,
ARL5C, GGT6, FOXD1, PVRIG, GAST, OR8D4, PIWIL1, FAM186B, CFAP45, KLRF2, OVOL3, IL6, DMBX1, CXCL16, UROC1, DNMT3L, TRPM2, PLA2G4E, OR9Q1, TFAP2A, CSTA, NOG, TTLL10, OXGR1, OR56A4,
PRSS56, C4orf51, APOL1, NPAS4, CMPK2, CARNS1, SLC7A4, NUTM2A, ALOX15B, MAPK15, C18orf63, AQP6, RNASE11, CTSF, SLC6A20, PGR, CYP2D6, EFCC1, C1orf105, CNGB1, MB, UTS2B, ZC3H11D, CAMK2B, TAF7L,
CCDC27, WNT7B, ITGAL, PPP1R14D, EGR2, TEX12, OR52N4, LGALS2, LPA, NLRP9, MAGEC3, PITX2, ADAMTS18, ALDH1A2, GRM6, ITGB7, EMCN, SPACA5, GPR55, TPPP, GYS2, HMX3, RAB7B, FOXG1, KCNK15,
PF4V1, TTC36, IFITM10, PTPN7, SPATA9, PGLYRP1, DUSP2, GDPD5, NGEF, PLIN3, INA, SMIM1, SLC23A3, KCNJ8, HMCN1, FHL2, TPMT, CNTN4, FAIM, ZNF653, GNAI3, OSTM1, MAP3K6, CCDC127, ATP1A1,
SPSB3, PORCN, UQCC2, DNAH1, PPP1R14C, GAP43, ATP1A2, HNRNPLL, FBXO16, TMPRSS2, AMMECR1L, KLRD1, CSDE1, RPLP2, EXOC8, GATA5, CFAP74, CIITA, ADHFE1, SF3B1, TARBP2, RPP21, ASB7, GPBP1L1, SLFNL1,
CDC16, BRD7, NPY, MDFI, DDT, PTPRU, IGSF8, SLC16A9, TMEM107, MBTD1, SOX13, SLC35E4, ZNF865, LRWD1, ITFG2, MTCH2, ZNF700, NDUFA11, DGKK

Decreased expression (99):
KCND1, BOLL, NTF4, UBALD2, ADH4, ITGBL1, LTF, RHOXF2, CCNB3, COL11A2, PDZD9, PTPRQ, GJA9, LOC114841035, SLC22A7, SLC10A6, MOGAT3, IRX4, LTBP2, AZIN2, TDRD10, CES3, AKAP14, ANKRD42-DT, STING1,
PRH2, LRRC8C-DT, FOXN4, AKAP3, PKHD1L1, P2RY13, UTS2R, STRIT1, ZSWIM1, SIK1, CDK3, PPFIBP2, TCEAL1, ABHD11, RCC1, POPDC3, ZNF841, EVI2B, MAIP1, PTPRM, SMIM41, GPR162, DXO, MTF2, BTBD3,
TOPBP1, DUSP19, CDH20, SYT11, VCPIP1, ADIPOR2, TELO2, ESYT3, SARM1, ZNF516, RASSF1, PLA2R1, APCDD1, FGFR3, TRAPPC6A, ZNF75D, NOTCH2NLC, JADE3, GCAT, FAM89A, IQCC, CCDC178, ACSBG2, P2RY14, DYDC2,
JHY, ACTG2, CALY, FHDC1, ADGRB2, EEF2, USH2A, MRPL20, TTLL2, REC114, PDSS1, CAPN10, KLHL28, PVALB, NKAIN2, SEL1L3, SPDYE3, ALDH3A2, SPATS2L, MPP1, MSS51, GSR, CGRRF1, MPZL1

Gene list: GORASP1
golgi reassembly stacking protein 1, 65kDa. The Golgi complex plays a key role in the sorting and modification of proteins exported from the endoplasmic reticulum. The protein encoded by this gene is a membrane protein involved in establishing the stacked structure of the Golgi apparatus. It is a caspase-3 substrate, and cleavage of this encoded protein contributes to Golgi fragmentation in apoptosis. This encoded protein can form a complex with the Golgi matrix protein GOLGA2, and this complex binds to the vesicle docking protein p115. Alternative splicing results in multiple transcript variants of this gene. [provided by RefSeq, Jul 2013] (NCBI Entrez Gene Database, 64689)
